Organism: Homo sapiens
Source: Harmonizome dataset LINCS L1000 CMAP CRISPR Knockout Consensus Signatures
Set type: gene perturbation
Association: gene-gene associations by differential expression of gene A following perturbation of gene B
Measurement: gene expression by L1000 assay

Increased expression (250):
PROM1 NID2 GAPDH CLEC11A MXRA7 CDH3 SFRP1 ANXA6 ABAT SYNGR3 DLK1 KRT14 S100A10 COL16A1 AREG G0S2 POLG2 JMJD6 PHLDA2 HOXC6 CDH1 PEG3 DSP INHBA PTN
CRYAB AKR7A2 SCG5 THBS4 TFF1 FTH1 EFHD2 KRT15 LGALS1 SIRT3 ABHD2 EEF1D RIN2 CXCL5 MAGED1 MAMLD1 SFRP4 PDE4DIP CLTB SERPINF1 STK26 KRT5 CEBPA GOLGA8H AMIGO2
SERPINE2 NPTX2 GPX3 PEG10 SYNE3 PNMA8A PUF60 KCNJ16 MMP9 LAMB1 SIDT2 LAMC2 XYLT1 APOD NT5E LCN2 PRKCZ CXCL8 LSM7 LTBP2 VPS4B PLK2 NPC2 LGALS3BP IKBKE
TTC39A LMNA CDC20 MAPKBP1 RABAC1 S100A11 MRPL23 LOXL1 SRPX S100A7 TIMM22 MT1X TMX4 CCNA2 NRIP3 MXD4 PTPRE PDLIM2 ISLR ARPC1B EIF3F COBL DEGS1 TYMS ANKRD11
RBM47 SGCB NDN ATP8A1 VTCN1 MMP7 GABRP CLDN4 COL6A1 TIMM13 IGFBP6 RARRES1 TNC TRPS1 INAVA LOC283683 TSPO SOX10 EHD1 STEAP1 COL9A3 TNFAIP3 LY6E RSRP1 HOOK2
PENK SLC67A1 PLSCR3 CCN2 CRABP1 COL6A2 PLOD2 EPCAM NR0B1 SERPINB2 NOTCH2NLA SAMD4A MICAL1 SLC46A3 OPN3 PIK3R1 BOP1 TNFRSF10B TAX1BP3 MXRA8 RORA LGALS3 SOHLH2 ZDHHC7 CD151
MT1F LDHB LAMP5 RAB40B CYBA LRPAP1 UBXN1 CAPN2 APOBEC3B MGP CKS2 NMB EGR3 TGFA PCNA AMOTL2 KRT23 NKX2-2 LAT2 NBL1 BLNK TFF3 CXCL12 PCCA PTTG1
SEC11A EFHD1 MAPK13 SCPEP1 ARL6IP5 MAP9 TWF2 GALNT11 SIX1 KRAS COL1A2 OSR2 MMP1 GOLGA8A DNAJB14 GLS PKP1 ATP6V0D1 AK1 SEPTIN9 IFT25 EPS8L2 PBX3 HSPA1A THBS2
SMURF2 PLAUR SACS KRT7 TPBG TBCB AMPD3 SUSD6 RPS27L PRR7 SLC52A2 SPINT1 ARID4A SPATA20 RAMP1 SMAD7 DIRAS3 POLR2L ELF5 PDGFRL CTSH HOPX CEL PPIF CLIC3
BSPRY PDGFC DSTN NEAT1 MEG3 MMP3 CD37 ABCA2 SERPINA1 KDSR JMJD1C OSBPL8 EYA2 PRPF4 NBPF10 BHLHE41 PDZK1IP1 UBE2S ETNK1 SPON2 TFPI2 FAM216A SCNN1A BIN1 PDGFRA

Decreased expression (250):
AQP3 SNX11 LAMP3 ZDHHC6 HBB TNFSF10 ADH1B MECOM IFI44L DNAJA3 CD40 FABP4 CXADR CA2 IFI44 ARNT2 PEA15 MBD1 IFI16 MTUS1 HCRT DEPP1 CLU GARS1 ABLIM1
CASP2 TGM2 CELSR1 CPA3 USP7 CPB1 RGCC PIR PSAT1 CD93 SPARCL1 CLEC2B GJA1 GIMAP4 SST AKR1C3 TAL1 PLA2G4A MUC16 ARHGEF12 GIMAP6 HNMT IGFBP2 BTG3 CD36
VWF EPHB2 RNASE1 MMP10 PDE2A SLC7A11 TSPAN8 TMSB15A CXCL10 ST6GALNAC5 CPE HERC5 RAPGEF5 ZNF395 EMX2 CPS1 RAB21 CNN3 SLC6A8 CASP1 CHEK2 TCIM OAS2 C7 ORC1
CSF2RB HSPA4 TPM4 GBP1 AGTR1 CEACAM1 NQO2 ALCAM CYP2J2 PLN ITGA6 REG3A CSRP3 GPNMB MRTFB FGFR3 SRGN SCARB2 NTS ACKR3 DPYD AQP1 HSD17B6 SNCA MSLN
LMO3 CPB2 PTPRZ1 PLA2G2A BTBD3 CNTN1 IL33 FOXF1 ST13 MYRF PNOC HOXB7 NRN1 GSTO1 PCK1 DCAF10 GPC3 HILPDA HP SAMSN1 COL4A5 HOXD1 SEMA3F KCTD12 GLUL
NEDD9 TESK1 NEBL ALDH5A1 CALCRL BCAT2 SOX13 MMRN1 LUM SERPING1 LYPD1 FXYD3 TFR2 PTH2R GSTA1 MEIS2 FCN3 FABP6 BCAT1 ATF3 BEX3 RPS6KA2 FLT1 CAND1 PPP1R3C
EPAS1 DOK5 NR2F1 CYP2A6 LIMCH1 ALOX5 BCL11A OTC ATF4 ARAP3 RHOB ANOS1 BHMT COL4A6 DAXX DNMT3A GCK ARHGEF3 GNG11 APOC3 EIF2AK2 DEFA5 IDO1 UXT DCHS1
STOM OIP5 PEX2 CXCL14 ADAM28 ATG5 FASN PRKD3 OAS3 HPGD TRAF5 PODXL CDH5 FGFR2 MARS1 PTPRK CCL14 ADAR HCP5 DIPK1A TRIB3 PHACTR4 CBX1 RNF38 POGK
ARG1 PRAME CXCL11 CLC UNC13B CHN1 KCNN3 EFEMP1 TDO2 AADAC DEDD SLC16A1 SLC39A8 GPR37 TFAP2A MID1IP1 TSPAN7 CDC6 NIBAN1 PRUNE2 SOX17 AQP4 SRSF1 IDE FANCG
SNAP25 GNE ATXN10 RBX1 ADH1A CD1E NPL MAP3K7CL ODC1 FAM107A RCBTB2 CYP4B1 GPM6A FKBP4 AGPS CADM1 CLDN10 CLIC5 KCNN4 SFTPC NPAS2 SLC22A4 CHMP5 CDK14 H2AC8

Gene set: ROBO1
roundabout, axon guidance receptor, homolog 1 (Drosophila). Bilateral symmetric nervous systems have special midline structures that establish a partition between the two mirror image halves. Some axons project toward and across the midline in response to long-range chemoattractants emanating from the midline. The product of this gene is a member of the immunoglobulin gene superfamily and encodes an integral membrane protein that functions in axon guidance and neuronal precursor cell migration. This receptor is activated by SLIT-family proteins, resulting in a repulsive effect on glioma cell guidance in the developing brain. A related gene is located at an adjacent region on chromosome 3. Multiple transcript variants encoding different isoforms have been found for this gene. [provided by RefSeq, Mar 2009] (NCBI Entrez Gene Database, 6091)
Link: https://ncbi.nlm.nih.gov/gene/6091
